Organism: Mus musculus (genes given as human orthologs)
Source: Harmonizome dataset RummaGEO Gene Perturbation Signatures
Set type: gene perturbation
Association: gene-gene perturbation associations by differential expression of genes across RNA-seq samples from NCBI GEO
Measurement: gene expression by RNA-seq

Increased expression (1224):
TRIM37, ZDHHC13, ELOVL1, CD164, RAD9A, PROSER2, MYDGF, TWNK, UQCRQ, HSPA5, GORASP2, PPP1R3C, ETFRF1, WDR41, PRSS50, MTCH1, TMEM167A, POLR3H, NIBAN2, DNAJC9, ASCC1, WNT5A, HMOX2, JADE2, SELENOF,
STARD10, PFKFB1, OAZ1, AKR7A2, MSLN, CBS, CCDC124, TARS1, RARRES1, NEU3, ARPP19, SRCIN1, RAD54B, ABLIM3, DERPC, COPS6, RPS5, CLPX, RPN2, PFDN5, PHPT1, PRMT1, CAPRIN1, PRDX5, PKD2L2,
MCM8, PDLIM1, PDGFC, AGPAT5, FAU, CDX4, PRKACA, TMEM160, RPL7L1, SNX3, GPR135, BHMT, CCN4, WDR72, MPPED2, UQCC2, NHP2, GSTK1, ITGB1BP1, CFL1, THEM5, PRSS23, LMO4, CACYBP, ALKBH7,
METTL26, BCO2, SLC16A2, SMDT1, HPRT1, SSR1, NTPCR, CNDP2, PAXX, COLEC12, FAM151B, PARVA, FAH, DPY19L1, SYVN1, CREG1, MDFIC, GTF2E1, RPL27A, ORAI3, PYGL, COX19, RPL19, ATP2A2, NNMT,
NET1, ERBB4, BLCAP, ALG5, AP2S1, SDF2L1, GPS1, ABTB2, SMPD2, CA5B, RPL7A, CLIC4, GOT1, SCCPDH, TRIR, DDIT4, MRPL57, P2RX3, HSP90AB1, SPRING1, RPL5, RNASEK, AHCTF1, SEC11C, SNAPC5,
VPS25, CAMK1D, PPM1H, COMMD7, PEPD, NIPSNAP1, ADAM11, DDX50, SLC17A4, PARP16, APOC4, HEXA, SEPTIN11, L3MBTL1, ALDH9A1, KIRREL3, CRY1, SLC22A15, ANAPC16, MICAL2, NR2F6, MRPL41, NCK1, RACK1, SGPP2,
ITPK1, ARHGAP10, PPP1R11, SURF4, MGAT5, HSP90B1, MAB21L3, UGT3A1, TMEM263, EPS8L2, PXDC1, AKR1A1, LRRC59, PIGU, CP, S100A16, POP5, RPS17, AVPR1A, TRPT1, FAM222B, POLD4, RPL35, CDCP1, MAZ,
NRN1, SEC63, ADISSP, TRIM7, BORCS5, SLC45A3, MRPS10, AGXT2, PI4K2A, DNAJB11, CENPW, CELA1, ISOC2, PLA1A, HJV, RPS24, AGT, CS, TC2N, RPL23A, MAGT1, SUMO3, TMC5, MYL6, DNMT3B,
ANXA5, REX1BD, BBLN, CLPTM1L, DCDC2, HSBP1, PGM3, THPO, GABARAP, BSCL2, SLC16A6, ZBTB21, RPL26, UXS1, HGD, RPL37A, RFC5, APOA2, CENPX, DPF3, CUL2, HFE, TSPYL4, AURKAIP1, CCT5,
TRAF3, ANP32B, PDIA4, AXIN2, AMT, SOX9, PLD1, ITPA, RPL23, PFDN1, FGL1, PITHD1, MRPL33, NTRK2, APMAP, SKP2, TPGS1, PDIA3, NR2C2AP, MRPS33, NARS2, GFOD1, NUBPL, HIP1R, TACR1,
BMAL1, BLTP1, DAP, MTNR1A, RPL7, SLC67A1, OAT, CHCHD2, HSPH1, TECPR2, PGAM1, NT5E, CATSPER2, BSG, MBOAT1, PNP, LYPLAL1, ERLEC1, KLHDC8A, DNAJA4, RPL18A, VAMP8, MECR, MRPL17, LBHD1,
MYO1B, F2R, EIF5A, CHMP2B, NICN1, TJP3, LAMTOR1, EMC6, PRDX3, PBDC1, MORF4L2, ECHDC3, CPQ, CRIP2, PECR, EVA1C, TRAF2, SNTB1, HRK, MRPL28, PPT2, PROB1, SDC1, MICOS10, SGPP1,
MPP4, RPL13A, CLOCK, TOP1MT, ST3GAL1, MANF, LEPROTL1, ADK, RND1, CSTF3, ATP6V1F, SH3PXD2A, FUCA1, C2CD4D, PPIL6, SRSF6, MRPL52, SELENOH, NEBL, GPX4, NUDT1, HSPB8, RFESD, SLC49A4, NOL12,
TMEM101, STX18, PAPSS1, HTATIP2, ERP29, KRAS, HACL2, LNX2, RPL11, DNHD1, COMMD3, CARS2, STT3B, CDK2AP1, NDUFS6, MMP19, ARMC9, PCBD1, MRPL36, SAXO6, FEM1C, ALG14, TCEAL8, TMEM208, RCBTB2,
SNRPD2, POLB, ZBTB37, CUTA, PAFAH2, FIS1, B4GAT1, LEAP2, NCALD, TSPAN14, TMEM243, RPA1, PYM1, ANKRD23, CTSZ, PDCD7, SET, FAXC, UBE2G2, LOX, AHSA1, ANKRD10, TMEM250, BAG1, AHCYL2,
MCM2, ELFN1, B3GAT3, POMP, SUCLA2, FRAT1, RPS19BP1, PSMB6, SLC30A10, RNF121, HNRNPC, SDC2, CIMAP1B, TLE5, RORC, SUB1, COA8, UBL5, PLSCR2, GGCT, TZMP1, CMPK1, SPATA22, GNG5, PITX3,
LRPAP1, TPRG1L, MCU, CIMIP3, REXO2, CCNG2, EEF1B2, EDF1, MTNR1B, CKS2, ETFA, LSM12, MRPL27, PGP, TMIE, RABL3, DYNLRB1, COX7A2L, USP46, SGSM2, NID2, C8G, NFIL3, DCTD, F12,
DNAJC7, UBQLN1, RPS16, RBM3, HCFC1R1, DAD1, CRYM, FNBP1L, MTHFR, CCDC138, PKDCC, PDE4B, TREM2, UBE2L3, SIL1, MCFD2, MCEE, ZNF839, RPS19, CDK6, PRMT3, GGACT, RNF141, PUS7L, JOSD2,
C19orf53, RPS15, KCTD15, UQCRFS1, RTRAF, LOXL4, DNLZ, LECT2, NT5M, NPAS2, RPL3, MED8, C2CD2, DYNLL2, PPP1R9A, TCTA, BCHE, DHFR, RPS27A, CHKA, STX7, DUSP12, AASDH, RPS8, RNF144B,
FGG, ID3, YIPF1, HIGD1A, THYN1, PHB1, COG5, ESD, MRPL54, PLEKHA1, GREB1, HEBP1, WDR91, GSTZ1, PTGES2, GJB1, TSC22D3, PON1, GRIK5, IQCK, CRELD2, ETHE1, GTF2H5, PNKD, COL4A5,
NDUFS2, SOX4, TRMT9B, HIBADH, APPL1, ABHD12, ACTB, EEF1G, BPHL, C6orf118, TMEM254, AGMAT, AHSG, INCA1, VCF2, PEX11G, RPL17, ZNF473, THNSL2, ANAPC13, PACSIN3, CCDC3, BCL7C, SNRPD1, ECHS1,
DPM2, RPS4X, SERPINC1, H2AJ, TINAG, ELOVL5, ITIH4, ATF6B, DKK3, MGMT, FPGS, SLC25A15, PQBP1, MYPOP, GAS7, NAA38, MICU1, ZNRF2, NANS, LIPC, MTFR1L, LAP3, DAPK1, SNRPA, BOK,
S100A10, FDX2, OSBPL11, MOXD1, FAM53B, NACA, ANO10, ATP8B4, ARPC5L, TIMM13, COL4A1, LYVE1, CSRP3, DPH6, RPL27, MVB12A, TRAPPC6A, UBE2D2, RABGEF1, C15orf40, MTFP1, PPDPF, RPL32, MARCHF2, SNRPF,
RPL18, CTSF, SDR42E1, METTL16, SCAND1, MIF4GD, LDHA, DHRS3, SERINC2, RPS11, UBA5, DENND2B, GCSH, SEC61B, PPARD, DRAM2, H3C13, PTK6, ATP11A, METTL15, IER5, UQCC3, KYNU, ZBTB24, PIGT,
EGLN3, SULT1B1, NUP62, LRP5, DBNDD2, GFOD2, ALG3, PSEN2, CCT3, INSIG2, PTMS, ZNF622, DHRS1, HINT2, TRIM44, EMC10, DAP3, AMHR2, ECHDC2, KPNB1, TUBG1, MDP1, SHROOM1, SLC44A1, OSER1,
SGPL1, SPATA24, CLDN2, MOCOS, C6orf89, LY6E, MRPL16, LCMT2, CCNF, GRAMD1B, FKBP14, ZNF385A, SMO, DDRGK1, RHBDF2, SYS1, MAB21L2, HSD3B7, NDUFB7, SLC35B1, PPP1R3B, SMAGP, COX18, KRTCAP2, PXMP4,
LENG9, LITAF, SUGCT, C1orf216, SLX9, SRMS, DTX4, BTF3, CNNM3, CYP4F22, FAAP20, RPLP2, RPL15, PIGR, N4BP3, NDUFA6, PSMD8, NDUFV3, CHIC1, ARPC1A, CTPS1, LEO1, C12orf42, TMED9, ZNF706,
GPC4, NDUFA12, MED12L, PHF5A, MRPS6, LIN37, PRKDC, MIMS2, EI24, DPP9, COQ8A, ROMO1, RNF149, EIF3F, PCCB, RPS25, BHMT2, CYP7B1, TYSND1, EIF4E, SOWAHB, PNKP, NECTIN1, SRP9, TENM1,
SRPRB, PSMD11, PYROXD2, FAM222A, PIK3R3, HGH1, LAMTOR2, SERPINA12, SLC34A2, PLA2G12B, SLC39A6, SLC13A3, LRRC51, HYOU1, HACL1, RAB4A, APOH, DMXL2, PSMB3, FMN2, PLG, SMARCD1, UBE2V2, C1orf174, RPS29,
NDUFAF6, OSGEP, CLDN18, TRAPPC1, HAPLN4, TTC38, FNDC4, SLC17A1, SPCS2, ASGR2, VMO1, RPS6, STX1B, OST4, GEMIN6, MRPL13, HPD, RHPN1, SFI1, NOL4L, AP1S1, ARHGEF19, TUSC3, CHRM3, GRIA3,
RPL36AL, NPNT, ACOX2, TMEM271, UBE2E2, RPL8, PPP1CA, TIMM17B, PRELID1, MRPS7, CORIN, ALS2, PYURF, TMPRSS6, COXFA4, BMP1, SHFL, GYG1, CD248, ACOT6, DIAPH1, TFRC, TPST2, TSPAN33, DYM,
TMEM223, FSAF1, MCM4, WASHC2C, POLR2L, ZBTB5, ELOB, RPL30, MAB21L4, LPL, QSOX1, ARFGAP2, RPL4, RFNG, MPZL1, SKP1, PALLD, PPP1R10, NEU2, ETFDH, PNRC1, COPS9, RPL36A, ALDH16A1, FKBP4,
RPS21, TMEM218, ADRA1B, ACSS3, RPL36, GEMIN8, CRYZ, ADO, MRPS34, ITIH3, CINP, NUDT18, MRPL48, RPL34, SCOC, RPL10A, RPL21, P2RY14, STIP1, TRIM2, AARSD1, HR, RPL6, PPEF2, C5,
BOLA3, BORCS8, CEP44, ATG4A, KBTBD3, PRDX1, SHLD2, HECTD2, RPS28, RNF144A, NECAB1, JPT2, S100A1, TUBB2A, RAB21, NOP10, SHKBP1, HEBP2, SUOX, MIEN1, GPR137, LONRF3, YBX3, CD81, RBPJ,
TMA7, MRPL18, SKIL, MAL2, CSNK1D, SLC39A11, RAB11A, ITIH2, NUDT6, RPSA, STOM, TMEM33, PARK7, ZC3H15, ISCU, HINT3, CAPNS1, SDF2, NEK6, DPYS, CYB5D2, PRR13, C12orf57, RPL22, NDUFS5,
MSRA, PIGH, FBXO44, RPS26, FABP2, YPEL2, MREG, MRPL34, CD9, CCND3, UBE2U, TUBA8, APCS, NCKAP5, PRMT2IP, S1PR1, TAF10, MRPL44, DESI2, FBXO2, TMEM256, MPO, TIMM10B, COX14, IGF2BP2,
TMEM242, SERHL2, UROS, TXN2, G6PC1, CCT7, SPART, CCNI, CIB1, NTAN1, VXN, ZFHX4, MAT1A, KLHL22, CX3CR1, TRPM5, SIGMAR1, RFXANK, CLU, NAT10, RNFT2, RPL38, METAP1D, ORMDL3, LAGE3,
ATF5, CMTM6, CAPN3, LIMCH1, KDELR1, VPS37B, SLC16A1, DNAJB1, SLIRP, MRPS16, ST6GALNAC6, FMC1, FAM89A, INSC, RPL9, ERGIC1, TMEM176A, CHMP4B, GGA2, LRRC8D, IGSF11, MCM5, RPS3A, GABRB3, NDUFS3,
CYP21A2, RPS3, SELENOI, NOP16, SNU13, LAMP2, RPS20, FTH1, DDC, CLPP, AGXT, HSP90AA1, WRAP73, SRGAP3, ASAP2, SDR9C7, RPL41, TMBIM4, SRC, GRHPR, UBE2N, FAT1, DMGDH, LAD1, DNM1L,
RPL29, NEDD8, PXMP2, NKIRAS1, PHOSPHO1, DNAJB4, MTCH2, MRPS12, GRB14, ASAP1, TSSC4, STARD6, APOF, GRK5, RPS2, ETV6, PGLS, PLIN5, PKHD1, TMEM64, NPTX1, ATP6V0D2, TMEM238, CDKN1A, VTCN1,
KIFC3, COL5A3, MRPS15, PDP1, TRIM45, CTCFL, VPS28, RPL31, RABEPK, STK39, RPL13, NBEAL2, NDUFA3, CNBP, PDE9A, RPS23, PDRG1, CNIH1, C18orf32, GCKR, PSMA4, TIMELESS, GNMT, RFX4, FBXO36,
ASIC1, AASDHPPT, PALS2, FHIT, NSA2, U2AF1, NSMF, FKBP7, PEX39, VPS26C, LINGO4, SGCZ, ITGA6, SELENOW, UFC1, PARP2, CALU, RPS7, TMEM37, DMAC1, CTSL, SLC38A1, IMMP2L, EIF1B, SCP2,
RPL14, IRF5, ANKRD39, H3C1, RPLP1, MGST1, TPRN, TSLIG1, SERF2, NDUFA2, POMT1, ATG101, SEC22B, PDSS2, C11orf91, SMIM19, GNAT2, FAM13B, MCTS1, NINJ1, ZMAT2, MICOS13, CLIC3, RPS10, SPON2,
MOB2, HEXIM1, CYB5R5, UBXN1, FRAT2, CTF1, CIB2, LRTM1, SNRPD3, RPS14, TAFA5, LGALS9, SHMT1, MYOM3, TMEM147, CCDC134, NCOA5, CIBAR1, RTN4IP1, AGPAT2, PCCA, PTTG1IP, NAGS, C1orf115, ENDOD1,
MRAP, NABP2, VHL, DHRS7B, SLC17A3, TAB2, ARHGAP18, PDE7B, ITM2B, SNF8, COL4A2, GLUD1, TMEM176B, CSTPP1, CALR, RSAD2, RPLP0, RPS9, LRFN3, NDUFAF7, SYT11, SAC3D1, C8orf82, LGALSL, GLIPR2,
RPL28, GADD45GIP1, DHRS9, FIGNL2, GMPPB, SLC22A3, SCAMP5, CMPK2, GFER, COPZ2, CNP, MLF2, NRIP1, EID1, SSR4, MOCS2, PNPLA7, EEF1A1, LRG1, SPSB3, RAD9B, MAD2L2, FBXL19, SAYSD1, TIMCC,
AADAT, HSPA8, AZGP1, SDHAF1, CBLN3, SZT2, GTF2H3, PIK3C2G, WDR83OS, PRLR, BOLA2B, ZCWPW1, IL11RA, ACAD8, SH3PXD2B, OVCA2, FMNL2, RPL24, HSPBP1, APOC3, CREM, TOMM20, MLEC, C11orf71, ITIH1,
RAB2A, TOX2, ROBO1, CMC4, SESN3, PLS1, CIAO2A, MAPKAPK2, HDHD3, ANTKMT, VTN, GALK2, WDR18, PRAG1, SLC1A4, IRAK4, PEBP1, NDUFV2, PDK4, TOMM6, CHRNB2, MCM6, ADPRH, LHPP, TET2,
EDEM1, RNF125, FAM228B, ELOVL3, NEB, PID1, IGFBP6, GNA14, PTPA, SAE1, GLDC, RPS18, UBE2K, NDRG1, METTL23, DDHD1, EVI5, LMO2, SERPINF1, TMPRSS2, DEXI, SPINT2, CDO1, NFASC

Decreased expression (867):
ABCC2, ABCC4, ABCC5, ABCC6, ABCD2, ABHD2, ABHD6, ABI3BP, ABL1, ACAA1, ACAD11, ACBD5, ACE, ACOX1, ACSM5, ACTN1, ACTR8, ACVR2B, ADAM33, ADAMTS10, ADAMTSL2, ADAP2, ADARB1, ADCY7, ADCY9,
ADD3, ADGRE5, ADGRG2, ADGRG6, ADRB3, AGBL5, AGL, AK2, AK4, ALB, ALDH1B1, ALDOA, ALPK1, ALPL, AMER2, AMIGO1, AMIGO2, AMOT, ANK3, ANKRD11, ANXA7, APCDD1, APLP2, APOM, APP,
AQP4, ARAP2, AREL1, ARHGAP21, ARHGAP30, ARHGAP4, ARHGAP45, ARHGAP6, ARHGEF12, ARHGEF15, ARHGEF16, ARHGEF3, ARL5B, ARMCX3, ARRB2, ARRDC2, ARRDC3, ARSA, AS3MT, ASNS, ASPG, ASXL2, ATG16L2, ATG2A, ATP1A1,
ATP1B1, ATP9A, ATRNL1, ATXN1L, ATXN7, AZIN1, AZIN2, B4GALT5, BAG2, BAG4, BCAR1, BCL2L11, BCL7A, BCO1, BDNF, BEX2, BHLHE41, BID, BIN1, BIRC2, BLM, BLNK, BLVRB, BMF, BMP7,
BOLL, BRIP1, C10orf62, C17orf58, C1orf198, C1QA, C5orf34, C8A, CA3, CABLES1, CACNA1F, CALCOCO1, CALN1, CAMK4, CAPN10, CARD10, CASP6, CASTOR1, CASZ1, CBX7, CCDC171, CCDC57, CCDC88C, CCDC9B, CCND1,
CCND2, CCR7, CCSER2, CD19, CD207, CD22, CD276, CD37, CD55, CD5L, CD74, CDC42BPG, CDH19, CDK2, CDKL2, CEBPA, CECR2, CENPA, CFAP20, CFAP54, CFB, CFD, CGNL1, CHD3, CHD7,
CHDH, CHUK, CIRSR, CLCN2, CLIC5, CLMN, CLN6, CNMD, CNN3, CNOT12, COL15A1, COL27A1, COQ7, CORO7, CPNE2, CPSF4L, CPT1A, CR2, CREB3L3, CRYBG1, CRYBG2, CSF3R, CSNK1E, CSRP2, CTDSP2,
CTSC, CTSS, CUL4A, CXCL13, CXCR6, CYB5R1, CYBB, CYP17A1, CYP39A1, CYP46A1, CYP4B1, CYS1, CYSTM1, DACT1, DBP, DCLK3, DCLRE1C, DCT, DCUN1D4, DDHD2, DDO, DECR2, DEDD2, DEPTOR, DGAT2,
DGKD, DGKH, DGKQ, DHRS7, DIO1, DISP2, DIXDC1, DMPK, DNAJC13, DNMBP, DNMT3A, DOCK1, DOCK10, DOCK2, DOCK5, DOP1B, DPP8, DPY19L3, DSC2, DSPP, DST, DUSP3, DUSP4, DYSF, EEF2K,
EEPD1, EFHD2, EFNA3, EHBP1L1, EIF4E3, EIF4EBP1, EIF4EBP2, ELL, EML5, EMP2, ENHO, EPAS1, EPB41L2, EPB41L4B, EPB41L5, EPHA1, ERBB3, ERBIN, ERLIN1, ETNPPL, ETV5, EVA1A, FABP1, FADS1, FADS2,
FADS3, FAM117B, FAM13A, FAM221A, FARP1, FBF1, FBXO21, FBXO32, FCGRT, FCHO1, FCHSD2, FECH, FES, FGFR1, FGFR2, FGFRL1, FHIP2A, FITM1, FITM2, FLCN, FLNA, FLNB, FMNL1, FMO2, FMO3,
FNIP1, FNIP2, FOLR2, FOXK1, FRMD4B, FURIN, FYN, FZR1, GAB1, GABARAPL1, GABBR2, GABPA, GABRP, GADD45A, GAL3ST1, GALK1, GARRE1, GAS2, GAS6, GCH1, GCNT2, GCNT4, GCSAM, GDA, GIMAP4,
GIPC3, GNA12, GNAT1, GNE, GNG12, GNS, GOLM2, GPAM, GPAT3, GPC1, GPR143, GPR146, GPR157, GPR15LG, GPR31, GPRASP3, GPRIN3, GPX6, GPX7, GRAMD2B, GRID2, GRINA, GRM8, GRPEL2, GSTT1,
GYS2, HCLS1, HDC, HECA, HECTD1, HECTD3, HERPUD1, HES6, HHIPL1, HJURP, HLA-DOB, HLA-DQA1, HMGB2, HNRNPD, HNRNPDL, HOMER2, HOOK2, HPGD, HSD11B1, HSD17B11, HSD17B13, HSD17B6, HSPA12A, HSPB1, HUNK,
HUWE1, HYCC1, HYKK, ICAM1, ICOSLG, IDH2, IER3, IGF2R, IGSF6, IGSF8, IL10RB, IL12RB1, IL13RA2, IL15RA, IL17RB, IL17RD, IL6ST, INMT, INO80, INSIG1, IPMK, IQGAP1, IRAG2, IREB2, IRF2,
ITGB2, ITPRIPL1, JADE1, JAK1, JAM2, JUNB, KALRN, KAT2B, KBTBD11, KCNA6, KCNB1, KCNJ10, KCNK10, KCNQ1, KCTD12, KDR, KIAA0040, KIAA0319, KIAA0930, KIAA1549, KIAA1671, KIF16B, KIF1B, KIF21B, KIT,
KITLG, KLB, KLF10, KLF7, KLHDC7A, KLHL21, KLHL24, KRT23, KYAT3, LAMA5, LARS2, LDLRAD3, LEF1, LIMA1, LIPE, LIPG, LMBR1L, LMTK1, LPAR2, LPCAT3, LPIN2, LRP4, LRP6, LRRC25, LRRN1,
LSP1, LTBP4, LY9, MADD, MAF1, MAFB, MAFF, MAFK, MAN2B2, MAOB, MAP2K6, MAP3K21, MAP3K6, MAP4, MAPRE2, MARCO, MARVELD2, MASP1, MC3R, MCM10, MCOLN1, MEF2C, MERTK, METRNL, MFNG,
MGLL, MGRN1, MGST3, MIA2, MIA3, MINDY2, MIP, MKNK2, MME, MMP15, MN1, MPDZ, MR1, MRTFA, MSRB3, MTERF2, MTHFD1L, MTM1, MTOR, MTX3, MUC3A, MVP, MXD1, MYCN, MYH10,
MYO10, MYO18A, MYO19, MYO1C, MYO1D, MYO1G, MYOC, NAB1, NARF, NBR1, NCKAP1L, NECTIN3, NFAM1, NFKBIA, NFX1, NHERF1, NHSL3, NIPAL1, NLRC3, NLRC5, NOX4, NPC1, NR1D1, NR1D2, NR2C2,
NR3C2, NRP1, NRP2, NTNG2, NTRK1, NUDT14, OCLN, OMG, OPTN, OR52H1, OSBPL5, OXR1, P2RX4, P2RY13, P4HA2, PACSIN2, PAK1, PANK1, PAQR7, PARP4, PAX5, PBX4, PCBP3, PCMTD2, PCNT,
PCSK4, PCSK6, PCYT2, PDCD4, PDE1B, PDIA5, PDPR, PDXK, PDZK1IP1, PEAR1, PEG10, PER3, PEX11A, PGAP1, PHC1, PHLDB1, PHLPP2, PI4K2B, PICALM, PIK3C2A, PIK3CD, PIM3, PITPNM2, PKDREJ, PKN2,
PLA2G6, PLCE1, PLCXD1, PLD6, PLEC, PLEKHA6, PLEKHG3, PLEKHG6, PLIN3, PLPP2, PLPP3, PLTP, PNPLA2, PODXL, PORCN, POU2AF2, PPARA, PPARG, PPARGC1B, PPL, PPM1A, PPP1R1B, PPP1R3G, PPP2R2D, PREX1,
PREX2, PRG4, PRKCZ, PRKD3, PROCA1, PRODH2, PROP1, PRPF18, PRPF8, PRRC2B, PRSS8, PRXL2B, PSD4, PTGFR, PTGS1, PTP4A3, PTPRC, PTPRCAP, PTPRT, RAB15, RAB23, RAB3D, RAB3IL1, RAB43, RAC2,
RAD51B, RALGAPA2, RALGPS2, RANBP3L, RAP2A, RAPGEF2, RASA3, RASGEF1B, RASGRF2, RASGRP2, RASSF2, RASSF4, RBFOX2, RBL2, RBM33, RCAN2, RCL1, RDH12, RDH16, REC8, REEP5, RERE, RETREG1, RGS16, RGS7BP,
RHBDD2, RHOC, RIMS4, RIPK4, RMND5A, RNF145, RNF152, RNF186, RNF19B, RNF24, RNF39, ROGDI, RPH3AL, RPP40, RPS13, RPS6KA1, RRM2, RTKN, RUBCNL, RUFY4, RUNDC3B, RYK, S1PR5, SAA4, SAMD8,
SCAF11, SDC3, SEC16A, SEC31B, SECISBP2L, SEL1L3, SELENOP, SEMA4B, SEPTIN6, SERPINA6, SERPINE1, SERPINE2, SERTAD4, SETD1B, SETD4, SFT2D1, SFXN1, SGCE, SGK3, SGMS2, SGTB, SH2D4A, SH3BGRL2, SH3D19, SHANK3,
SIPA1, SIPA1L2, SLC12A6, SLC12A7, SLC13A1, SLC13A4, SLC16A11, SLC16A13, SLC16A5, SLC16A7, SLC17A2, SLC19A1, SLC22A23, SLC22A4, SLC22A5, SLC23A2, SLC25A27, SLC25A47, SLC27A2, SLC2A2, SLC2A5, SLC2A9, SLC35F2, SLC38A3, SLC40A1,
SLC41A1, SLC5A6, SLC6A6, SLC6A8, SLC6A9, SLC7A2, SLC8B1, SLC9A9, SMIM1, SMIM22, SMIM38, SMIM40, SMOC1, SMURF1, SMYD1, SNRNP200, SOAT1, SOAT2, SORBS1, SORT1, SOS2, SOX12, SOX7, SP8, SPACA6,
SPAG9, SPATA13, SPIB, SPRED2, SPRY4, SPTAN1, SPTB, SPTBN2, SRGAP2, SRI, SRRM2, SSH2, SSPN, ST3GAL5, STAB1, STAT6, STEAP2, STYK1, SULF2, SUN2, SUSD1, SUSD4, SWAP70, SYDE2, SYNE2,
SYNE3, SYNE4, SYNJ2, SYTL1, TAPBPL, TBC1D10A, TBC1D16, TBC1D17, TBC1D20, TBC1D2B, TBC1D30, TCF20, TCIRG1, TCP11L2, TCTN3, TDO2, TDP2, TEAD1, TEF, TET3, TGFBR3, THY1, TIAM1, TIAM2, TIGIT,
TIMP3, TIPE3, TJP1, TLCD1, TLE4, TLR5, TMC6, TMC7, TMEM106A, TMEM131, TMEM131L, TMEM183A, TMEM184B, TMEM51, TMEM63A, TMEM86A, TMPRSS4, TMTC2, TNFRSF14, TNFRSF19, TNFSF10, TNNC1, TNRC18, TNRC6A, TNS2,
TNS3, TOM1L2, TOR1A, TPCN2, TPM2, TPPP, TPRKB, TRAF3IP3, TREML2, TRH, TRIB1, TRIB3, TRIO, TRIP4, TSPAN12, TSTD1, TTC28, TTC39A, TTLL10, TUT4, TXNDC16, TXNDC5, TXNIP, UBR2, UBR5,
UCP2, UGCG, UGDH, ULK1, UNC13B, UNC5B, UPP1, UTRN, UTS2, VAC14, VAV2, VCL, VEGFA, VEGFB, VENTX, VGF, VIPR1, VPREB3, VSIG4, VWA8, WDR86, WFDC2, WIPF3, WIPI1, WNK4,
XDH, XYLB, YPEL3, ZAP70, ZBTB45, ZCCHC24, ZDHHC2, ZEB1, ZFP28, ZFP36, ZFYVE26, ZNF248, ZNF608, ZNF710, ZSCAN26, ZSWIM6, ZYX

Gene set: GSE70499_3_v_2_bmal1_mouse
wt strain/background c57bl/6 /variation sex male age weeks weight gram cage number liver sample collection time vs ko strain/background c57bl/6 /variation bmal1 sex male age weeks weight gram cage number liver sample collection time (RummaGEO, )
Study: GSE70499
Link: https://rummageo.com/term-search?q=GSE70499
